Organism: Homo sapiens
Source: Enrichr library LINCS L1000 Chem Pert
Set type: genes differentially expressed after treatment with a drug or compound
Resource: https://clue.io/

Up-regulated or higher (107):
- A2M (alpha-2-macroglobulin)
- AAMDC (adipogenesis associated Mth938 domain containing)
- ACKR3 (atypical chemokine receptor 3)
- ADAMTS1 (ADAM metallopeptidase with thrombospondin type 1 motif 1)
- ADH1B (alcohol dehydrogenase 1B (class I), beta polypeptide)
- ADIRF (adipogenesis regulatory factor)
- ALDH5A1 (aldehyde dehydrogenase 5 family member A1)
- ATF3 (activating transcription factor 3)
- BACE2 (beta-secretase 2)
- BSG (basigin (Ok blood group))
- C1QA (complement C1q A chain)
- C1QB (complement C1q B chain)
- C3 (complement C3)
- CADM1 (cell adhesion molecule 1)
- CCL20 (C-C motif chemokine ligand 20)
- CD3D (CD3 delta subunit of T-cell receptor complex)
- CD48 (CD48 molecule)
- CETN2 (centrin 2)
- CFD (complement factor D)
- CHRDL1 (chordin like 1)
- COL4A5 (collagen type IV alpha 5 chain)
- COX17 (cytochrome c oxidase copper chaperone COX17)
- CPE (carboxypeptidase E)
- CSF1R (colony stimulating factor 1 receptor)
- CSTA (cystatin A)
- CTTN (cortactin)
- CXADR (CXADR cell adhesion molecule)
- CXCL2 (C-X-C motif chemokine ligand 2)
- CXCL5 (C-X-C motif chemokine ligand 5)
- CXCL8 (C-X-C motif chemokine ligand 8)
- DPT (dermatopontin)
- DSP (desmoplakin)
- EGR2 (early growth response 2)
- ENPP2 (ectonucleotide pyrophosphatase/phosphodiesterase 2)
- FBLN1 (fibulin 1)
- FN1 (fibronectin 1)
- GPNMB (glycoprotein nmb)
- GPX3 (glutathione peroxidase 3)
- GUK1 (guanylate kinase 1)
- GYG2 (glycogenin 2)
- HCAR3 (hydroxycarboxylic acid receptor 3)
- HLA-DPA1 (major histocompatibility complex, class II, DP alpha 1)
- HLA-DQA1 (major histocompatibility complex, class II, DQ alpha 1)
- HLA-DQB1 (major histocompatibility complex, class II, DQ beta 1)
- HMGN5 (high mobility group nucleosome binding domain 5)
- ID3 (inhibitor of DNA binding 3)
- IFITM1 (interferon induced transmembrane protein 1)
- IGFBP2 (insulin like growth factor binding protein 2)
- IGFBP3 (insulin like growth factor binding protein 3)
- IL1R1 (interleukin 1 receptor type 1)
- ITGAV (integrin subunit alpha V)
- ITIH5 (inter-alpha-trypsin inhibitor heavy chain 5)
- ITM2A (integral membrane protein 2A)
- LDHB (lactate dehydrogenase B)
- LGALS3 (galectin 3)
- LGALS3BP (galectin 3 binding protein)
- LGMN (legumain)
- LPAR6 (lysophosphatidic acid receptor 6)
- LTBP1 (latent transforming growth factor beta binding protein 1)
- MAGEA12 (MAGE family member A12)
- MAGEA3 (MAGE family member A3)
- MAGEA6 (MAGE family member A6)
- MAOA (monoamine oxidase A)
- MCUR1 (mitochondrial calcium uniporter regulator 1)
- ME1 (malic enzyme 1)
- MEIS1 (Meis homeobox 1)
- MFAP2 (microfibril associated protein 2)
- MFAP5 (microfibril associated protein 5)
- MMP9 (matrix metallopeptidase 9)
- MXRA5 (matrix remodeling associated 5)
- NUCB1 (nucleobindin 1)
- OLFML3 (olfactomedin like 3)
- PECR (peroxisomal trans-2-enoyl-CoA reductase)
- PLIN1 (perilipin 1)
- PLTP (phospholipid transfer protein)
- PLVAP (plasmalemma vesicle associated protein)
- POLR2L (RNA polymerase II, I and III subunit L)
- PRAME (PRAME nuclear receptor transcriptional regulator)
- PRKAR2B (protein kinase cAMP-dependent type II regulatory subunit beta)
- PROS1 (protein S)
- PTGDS (prostaglandin D2 synthase)
- RARRES2 (retinoic acid receptor responder 2)
- RBP1 (retinol binding protein 1)
- RBP4 (retinol binding protein 4)
- REG1A (regenerating family member 1 alpha)
- RETREG1 (reticulophagy regulator 1)
- RGS5 (regulator of G protein signaling 5)
- SCG2 (secretogranin II)
- SDC2 (syndecan 2)
- SERPINA5 (serpin family A member 5)
- SERPINF1 (serpin family F member 1)
- SERPING1 (serpin family G member 1)
- SGCB (sarcoglycan beta)
- SLC39A6 (solute carrier family 39 member 6)
- SLIT2 (slit guidance ligand 2)
- SLIT3 (slit guidance ligand 3)
- SLPI (secretory leukocyte peptidase inhibitor)
- SSPN (sarcospan)
- SSR4 (signal sequence receptor subunit 4)
- TMSB15A (thymosin beta 15A)
- TSPAN13 (tetraspanin 13)
- TSPAN4 (tetraspanin 4)
- TUSC3 (tumor suppressor candidate 3)
- TYROBP (transmembrane immune signaling adaptor TYROBP)
- VWF (von Willebrand factor)
- WNT5A (Wnt family member 5A)
- XIST (X inactive specific transcript)

Down-regulated or lower (75):
ADRB2 AKR1B10 AP2B1 ARF6 ATP1A1 ATP1B1 AURKA CCNA2 CCNB2 CDC20 CDC25B CDC42EP3 CEACAM1 CEACAM5 CEACAM6 CEP55 CRK DKK1 DNAJA3 DNAJB1 DNAJC9 DNMBP DUSP5 DUSP6 F2RL1
FBL FOSL1 FZD7 GALNT10 H2AX HMGB2 IGFBP4 IMPA2 JADE2 KCNN4 LASP1 LBR LMNB1 MAP4K4 MCM3 MGAT2 MYO10 NET1 NOTCH2 NUCKS1 NUP62 PCNA PDE4B PFKP PHLDA1
PIP4K2B PLAC8 PLK2 POLE2 PTX3 RAI14 RNPS1 S100A7 SET SLC16A3 SOX9 SUV39H1 SYNJ2 TCN1 TIMM9 TM4SF1 TRAPPC3 TSPYL5 TUBB4B TXLNA UGCG USP1 USP7 VCAN ZFP36L1

Gene set: LJP006 MDAMB231 24H-PHA-793887-10
